Organism: Homo sapiens
Source: Enrichr library LINCS L1000 Chem Pert
Set type: genes differentially expressed after treatment with a drug or compound
Resource: https://clue.io/

Up-regulated or higher (25):
- AASS (aminoadipate-semialdehyde synthase)
- APOC4 (apolipoprotein C4)
- ARFIP1 (ARF interacting protein 1)
- ASGR2 (asialoglycoprotein receptor 2)
- BRCA2 (BRCA2 DNA repair associated)
- C11orf71 (chromosome 11 open reading frame 71)
- CRYGA (crystallin gamma A)
- CRYGC (crystallin gamma C)
- CYTH1 (cytohesin 1)
- EPS15 (epidermal growth factor receptor pathway substrate 15)
- FASTKD5 (FASTK mitochondrial RNA regulator 5)
- HGD (homogentisate 1,2-dioxygenase)
- KRT5 (keratin 5)
- MLEC (malectin)
- NPDC1 (neural proliferation, differentiation and control 1)
- NPHP4 (nephrocystin 4)
- PKLR (pyruvate kinase L/R)
- PLXNB2 (plexin B2)
- PPIC (peptidylprolyl isomerase C)
- PRCP (prolylcarboxypeptidase)
- PRDM4 (PR/SET domain 4)
- PTMA (prothymosin alpha)
- SLC5A6 (solute carrier family 5 member 6)
- TRIM13 (tripartite motif containing 13)
- TRPV6 (transient receptor potential cation channel subfamily V member 6)

Down-regulated or lower (40):
ADD3, FAM149B1, NOTCH1, APRT, NNT, PPP2R5D, CLDN7, DTNA, ISYNA1, FUBP1, DR1, YJU2, HTR3A, ABCC6, HTR2C, VIPAS39, CARMIL1, GOLGA2, GJB3, HAVCR1, EHD1, ATXN7L1, MYO10, CTNNA1, PHKG2,
KNL1, NPR2, STK38, CD7, CTRB2, GNAI3, CCL18, GNL3L, ATN1, HOMER2, DLEC1, GCAT, PTPN1, DRAM1, PPP1R14B

Set: CPC006 HA1E 24H-rho kinase inhibitor iii [rockout]-10.0
